Set: HOXA13
Species: Homo sapiens
Database: Harmonizome dataset LINCS L1000 CMAP CRISPR Knockout Consensus Signatures
Description: homeobox A13. In vertebrates, the genes encoding the class of transcription factors called homeobox genes are found in clusters named A, B, C, and D on four separate chromosomes. Expression of these proteins is spatially and temporally regulated during embryonic development. This gene is part of the A cluster on chromosome 7 and encodes a DNA-binding transcription factor which may regulate gene expression, morphogenesis, and differentiation. Expansion of a polyalanine tract in the encoded protein can cause hand-foot-uterus syndrome, also known as hand-foot-genital syndrome. [provided by RefSeq, Jul 2008] (NCBI Entrez Gene Database, 3209)
Link: https://ncbi.nlm.nih.gov/gene/3209
Set type: gene perturbation
Association: gene-gene associations by differential expression of gene A following perturbation of gene B
Measurement: gene expression by L1000 assay

Increased expression (250):
CFD, CASP2, COL15A1, F3, DKK1, SLC38A1, COL4A5, GOLGA8A, PLAAT3, ACTG2, AMIGO2, BMP4, PROM1, C3, SERPINA3, FRZB, MGP, ARHGAP29, TGFBI, KRT19, RHOBTB3, TFPI2, CPE, SNX13, CHN1,
COL1A1, EFHD1, SLC30A1, RXYLT1, HACD3, DSE, CAV1, FN1, FILIP1L, APOD, EPS8, MYLK, CITED2, PTK2, SHC1, MAN2A1, ACTB, ATAD2, REG1A, KRT18, NKTR, AXL, DKFZP586I1420, TBL1XR1, TPPP3,
ADAM28, HCRT, NIBAN1, ZDHHC17, L1CAM, IGFBP5, IGF2BP3, CALD1, SYNM, SLC38A2, DMTF1, SERPINA5, CREB3L2, FABP4, GPRC5B, ASPH, PRNP, ADIRF, G0S2, PEG3, SMARCA1, IFI6, ZHX2, NT5E, MAMLD1,
GUCY2C, EIF2S3, MX1, TBX3, ZBTB18, VTCN1, PLAAT4, POSTN, APLP2, ZNF652, FUBP1, HSPA4, SRC, RPL10, NBPF10, HOXC6, MYH11, TAGLN, CHGB, HHEX, ITIH5, CYP26B1, TXNIP, NPIPB3, IQCK,
LITAF, SLC24A3, PLPPR1, H2AZ2, ISG15, LGALS1, AQP1, FGF13, TIMP1, RIN2, PHIP, SSPN, EEF1A2, CADM1, HSPB8, GPX3, IFNGR1, GSTM3, CAV2, ARNT2, STK39, NELL1, ASNS, GSTM2, MYBL1,
KDM5D, RARRES2, MXRA5, MCAM, OGT, FBXO21, IL13RA1, GALNT3, HS3ST1, CDKN1C, MYO5C, SHTN1, SPON2, TMBIM4, CD40, DCLRE1C, TAX1BP1, SH3BP4, FGFR2, HSPA1A, DPP8, PNN, ZNF160, SLCO3A1, ADGRG6,
FHL1, ZNF721, FBXW12, ANXA2, UBR5, DHRS2, REG3A, PTGES3, GTF2H3, CALHM2, ATP1A2, CNTN1, DAZAP2, EZR, CTBP2, ALDH1A1, MAGEB2, ATP8B1, PRR11, TNFSF10, COL4A6, ARG2, SERPINB8, SCAF11, CHN2,
EFR3A, ZNF395, AKR1C2, RBM26, COL1A2, ANXA1, PAFAH1B1, CANX, BTAF1, RNF128, RSRP1, ARHGEF40, IL1R1, ZFPM2, SUN1, BBX, STIP1, CAMK2N1, SRSF11, SPINK1, LMOD1, PNISR, LPAR6, GSTM1, MCM2,
SERPINF1, MMP1, DIP2A, CTNNAL1, GNG11, UCP2, AOC3, SST, CA2, MFAP4, MIR22HG, TMBIM6, GUSBP3, EIF5B, SRSF1, MAT2A, TRAM1, FOXF2, MYRF, LGALS3, AADAC, TBK1, PDE9A, TBL1X, MSMB,
DLG5, DEFB1, KRT81, PLA2G2A, NFE2L2, FAM13B, PPARG, TBC1D9, CCNL2, IFIT1, DDX21, PLXNB2, TXNDC9, AGPAT5, AGR2, TARDBP, HSPA6, PDIA4, GYG2, SSX1, SPOCK1, PIAS1, DNAJC6, MTF2, COL6A2

Decreased expression (250):
WDR7, S100A9, PITX3, S100A8, LCN2, SERPINI1, SSBP2, AQP3, NEBL, AOC1, BCL2A1, CCL15, SELL, TEX10, NDUFA3, PI3, PDLIM2, GSTP1, BEX3, GJA1, SLPI, ICAM2, SCG5, RGS1, AHNAK2,
CA12, CD69, GSTA4, FXYD3, LAMP3, PLS3, SAMSN1, CYB5A, TSPO, NEFM, TWIST1, TMEM147, SATB2, TARP, CHST2, S100A12, RAD23B, SLC7A1, BAX, ENC1, POLR2L, ENO2, IMPA2, HMGCS1, CDC42EP3,
POLR2I, MSRB2, CHI3L1, SLC1A1, CXCL3, CTSD, S100A7, AK4, FKBP10, EMX2, KRT1, KIFAP3, CYP4F3, HOPX, HAS2, CCL20, CD320, TNIP1, EGR3, NOTCH1, HSPB1, SFN, STAT5B, SERPINB5, GGH,
RGS4, SERPINB4, LDB2, PMVK, DACH1, PHLDA2, GBE1, TFPT, CELF2, IL2RG, RRAGA, RIPOR2, ALOX5AP, PHACTR1, TXNL4A, KRT16, NDUFA7, CRYM, EFNB2, CLPP, PRMT1, PLBD1, CLIC5, NETO2, LRBA,
KRT14, PDZK1IP1, APOC1, GALNT1, COX6B1, TRAPPC6A, MCTP1, FOXD1, SLC25A11, SRGN, ACP5, SFTPD, IFRD2, CDH2, F12, CXCL14, RABAC1, STXBP2, DSG3, RAPSN, NT5DC2, FAM162A, CHST7, SMAD2, TMEM14A,
DLEU1, DAPK1, PPARD, PRG2, CYFIP2, SCNN1A, ICAM3, ERG28, SLC66A2, FAR2, NRN1, CST7, TBC1D4, ERLIN2, DPEP1, AAMDC, ALDH3A2, FKBP11, TMEM158, ATP6V1B2, NDUFS6, SIVA1, UBE2S, CD38, GAS1,
CCL5, NPM3, CEACAM5, ALDOA, KRT15, RNF144A, FLOT1, LSM7, SRD5A1, HBD, TXNL1, LTA4H, GM2A, IGLL1, FBP1, SELENOW, RPL36, SCO2, MAST4, SEMA4D, SERPINB9, GMFG, RIPK4, COA3, MAFF,
DIPK1A, ID4, VAPA, ACOT13, RCAN1, CEACAM8, LOC730101, MLLT3, MRPL23, SLC2A3, EPHB2, PCSK1N, FABP5, MTHFD1, CSF2RB, PNPLA6, CBS, KLK7, KCNE4, ASH2L, PLGRKT, GPM6B, SIGIRR, TEAD4, NOP16,
MYDGF, ITGAE, SORBS3, PACSIN2, SLC39A8, KLF5, RAP1GDS1, CACNA2D2, DNTT, BNIP3, ERAP2, TYRP1, CERS6, STOM, GPI, ARHGEF10, ALCAM, C5AR1, TPST2, PRDX4, LOXL1, HOMER1, ACSL1, MMP12, ACAP1,
CRELD2, RASGRP1, PPBP, UNC13B, NCDN, OAZ2, GLDC, PEPD, UQCRC1, GABRA2, SCEL, COX5A, CD177, YARS1, BIRC5, CCNF, PTDSS1, GRIA2, NUCB1, MME, TRIP10, SMCO4, DCXR, CD27, RUBCNL
